# CPC004 HA1E 24H-penitrem a-10.0

Organism: Homo sapiens
Source: Enrichr library LINCS L1000 Chem Pert
Set type: genes differentially expressed after treatment with a drug or compound
Resource: https://clue.io/

Up-regulated or higher (43):
- DKFZP434A062 (uncharacterized LOC26102)
- CA4 (carbonic anhydrase 4)
- ZXDB (zinc finger X-linked duplicated B)
- AP2S1 (adaptor related protein complex 2 subunit sigma 1)
- ERLIN1 (ER lipid raft associated 1)
- FAM13B (family with sequence similarity 13 member B)
- JAK1 (Janus kinase 1)
- BCAR3 (BCAR3 adaptor protein, NSP family member)
- CCL25 (C-C motif chemokine ligand 25)
- GYS1 (glycogen synthase 1)
- ADH5 (alcohol dehydrogenase 5 (class III), chi polypeptide)
- NPDC1 (neural proliferation, differentiation and control 1)
- FERMT2 (FERM domain containing kindlin 2)
- ZWINT (ZW10 interacting kinetochore protein)
- CHCHD7 (coiled-coil-helix-coiled-coil-helix domain containing 7)
- IKZF1 (IKAROS family zinc finger 1)
- OAT (ornithine aminotransferase)
- SMC1A (structural maintenance of chromosomes 1A)
- DYNC2LI1 (dynein cytoplasmic 2 light intermediate chain 1)
- CTSE (cathepsin E)
- WASHC3 (WASH complex subunit 3)
- CRX (cone-rod homeobox)
- CD320 (CD320 molecule)
- UCP3 (uncoupling protein 3)
- TBC1D1 (TBC1 domain family member 1)
- ITGA2B (integrin subunit alpha 2b)
- ALG12 (ALG12 alpha-1,6-mannosyltransferase)
- ZSWIM1 (zinc finger SWIM-type containing 1)
- UTRN (utrophin)
- HDAC6 (histone deacetylase 6)
- CDH3 (cadherin 3)
- UBE2C (ubiquitin conjugating enzyme E2 C)
- CDHR1 (cadherin related family member 1)
- LEPR (leptin receptor)
- NOP14-AS1 (NOP14 antisense RNA 1)
- ASRGL1 (asparaginase and isoaspartyl peptidase 1)
- TJAP1 (tight junction associated protein 1)
- RASGRP2 (RAS guanyl releasing protein 2)
- ATP11B (ATPase phospholipid transporting 11B (putative))
- PTK2B (protein tyrosine kinase 2 beta)
- GAPDH (glyceraldehyde-3-phosphate dehydrogenase)
- BAHCC1 (BAH domain and coiled-coil containing 1)
- FAM149B1 (family with sequence similarity 149 member B1)

Down-regulated or lower (42):
- ABCA2 (ATP binding cassette subfamily A member 2)
- ABCG1 (ATP binding cassette subfamily G member 1)
- ADAM2 (ADAM metallopeptidase domain 2)
- ADCY2 (adenylate cyclase 2)
- AKAP13 (A-kinase anchoring protein 13)
- AKR1C1 (aldo-keto reductase family 1 member C1)
- ASB8 (ankyrin repeat and SOCS box containing 8)
- ASPH (aspartate beta-hydroxylase)
- B4GALT7 (beta-1,4-galactosyltransferase 7)
- BBIP1 (BBSome interacting protein 1)
- BCLAF1 (BCL2 associated transcription factor 1)
- BEX4 (brain expressed X-linked 4)
- BIRC3 (baculoviral IAP repeat containing 3)
- BLVRA (biliverdin reductase A)
- CABP1 (calcium binding protein 1)
- CCDC33 (coiled-coil domain containing 33)
- CCDC40 (coiled-coil domain 40 molecular ruler complex subunit)
- CD84 (CD84 molecule)
- CDC42EP1 (CDC42 effector protein 1)
- CDC5L (cell division cycle 5 like)
- CDKN2D (cyclin dependent kinase inhibitor 2D)
- CEACAM5 (CEA cell adhesion molecule 5)
- CLSTN1 (calsyntenin 1)
- COL8A1 (collagen type VIII alpha 1 chain)
- CREBL2 (cAMP responsive element binding protein like 2)
- CYP1A1 (cytochrome P450 family 1 subfamily A member 1)
- DCP1A (decapping mRNA 1A)
- DHRS2 (dehydrogenase/reductase 2)
- DSCR4 (Down syndrome critical region 4)
- DUSP4 (dual specificity phosphatase 4)
- DYNC2LI1 (dynein cytoplasmic 2 light intermediate chain 1)
- HADHA (hydroxyacyl-CoA dehydrogenase trifunctional multienzyme complex subunit alpha)
- HHEX (hematopoietically expressed homeobox)
- NALF2 (NALCN channel auxiliary factor 2)
- PRB1 (proline rich protein BstNI subfamily 1)
- PSMC6 (proteasome 26S subunit, ATPase 6)
- PTK2B (protein tyrosine kinase 2 beta)
- PVRIG (PVR related immunoglobulin domain containing)
- RAB11B (RAB11B, member RAS oncogene family)
- SIRT5 (sirtuin 5)
- SPP1 (secreted phosphoprotein 1)
- TMED10 (transmembrane p24 trafficking protein 10)
